Organism: Homo sapiens
Source: Enrichr library LINCS L1000 Chem Pert
Set type: genes differentially expressed after treatment with a drug or compound
Resource: https://clue.io/

Up-regulated or higher (43):
ARPC2, CEP97, GJD2, DCAF11, ALOX5AP, SPACA9, CREM, TGM3, ANXA2P2, ITGB3, NR2F6, ULK2, TAPBPL, BCAT2, GRIN1, PTK2B, BTBD3, PLS1, AAGAB, MTF2, PMPCA, NR1H2, PKP3, CHCHD7, CCDC144A,
IGHM, DYNC1LI2, PNLIPRP2, FN1, NPBWR2, ADA, DENR, CGREF1, JMJD7, CYP2E1, DNAH3, ATP8A1, CDHR1, ST3GAL6, RARB, TCTN3, CCNA2, CCR3

Down-regulated or lower (48):
AAK1, ABCA4, ABHD2, ACAA1, ADRB2, AGFG2, AHCYL2, AIP, AOX1, ARF1, ARL6IP1, ASAP3, ASF1A, CCDC92, CCN2, CDC40, CIZ1, CLTA, COBLL1, CPOX, CROCC, CYP3A43, DNTTIP2, DPP6, ECPAS,
EIF4B, EPB41L2, EXTL1, FOLR1, FOXO1, FTCD, GAR1, GRM2, KCNK5, KIAA0319L, MRPL19, NRAS, OPRM1, PAICS, PRKG1, PRPF18, SKP1, SMNDC1, SPEN, TIMM9, TNIP1, URI1, ZNF443

Gene list: CPC006 THP1 6H-7b-cis-10.0
